# Nitrofurantoin-76 mg/kg in CMC-Rat-Liver-1d

Organism: Rattus norvegicus
Source: Enrichr library DrugMatrix
Set type: genes differentially expressed in rat or human cells and tissues after a compound
Resource: https://ntp.niehs.nih.gov/drugmatrix/

Up-regulated or higher (289):
A2m Abcb11 Abcc2 Acaa1b Acadl Acly Acox1 Acsl4 Acy1 Adh1c Adi1 Afg3l2 Auh Ahcy Ak3 Akr1c14 Alb Alcam Aldh3a2 Ammecr1l Ap2m1 Apcs Apoa2 Apoe Araf
Atp5pb Bri3 Btf3 C13h1orf115 C18h18orf32 C1qbp C1qc C4bpb C5h1orf210 C9 Ca3 Calm2 Canx Ccdc47 Ccl6 Cd14 Cd302 Cd63 Cdc42 Cdc50a Cdo1 Cdv3l1 Cept1 Cideb Cks1b
Cldn3 Clp1 Col18a1 Col4a1 Copa Copb2 Cope Cp Cpb2 Creld2 Ctsc Cxcl1 Cxxc5 Cyb5a Cyp1a2 Cyp2c11 Cyp2c6 Cyp2e1 Cyp7a1 Dcxr Ddx6 Derl1 Dgat2 Dhtkd1 Dlc1
Dmgdh Dnajb9 Uox Dnpep Dohh Dusp3 Echdc1 Eci3 Egfr Egln1 Eif3g Eif5 Eif5b-ps1 Emc3 Ephx1 Erlin1 F5 Fabp7 Fads1 Fads2 Fahd2a Fam98a Fasn Fbh1 Fbxw11
Fmo1 Fmo5 Fndc3a Fndc3b Fth1 G0s2 Gadd45a Gamt Gars1 Gbe1 Gclm Glyatl2 Gne Gpat4 Gsta2 Gstm1 Gsta3 Hacl1 Hao2 Herpud1 Hmgn1 Hnrnpk Hnrnpm Hsd17b2 HSD3B Hspa5
Hspa8 Itih3 Ivns1abp Jade1 Jtb Kansl2 Kmt2b Kynu Lage3 Laptm4b Lcat LOC685548 Lrpprc Lurap1l Lyve1 Macrod1 Marchf6 Masp1 Mat1a Mbl1 Mcee Mgat4b Mgst1 Mif Mims1
Mpc1 Mpnd Mrfap1 Mrpl17 Msl2 Msmo1 Mtarc1 Mtarc2 Myh9 Nap1l4 Nedd4 Nherf1 Nipsnap3a Nit1 Npm1 Nsdhl Nsun2 Nubp1 Otc Pbld1 Pdia3 Pdia4 Pdia5 Pemt Pfkfb1
Pgam1 Pgrmc1 Pitpnb Plg Plk2 Plrg1 Pole4 Pon1 Ppif Ppp1cc Prdx1 Prkd3 Psma4 Psmc1 Psme1 Psmg1 Pum3 Pyroxd2 Rad23b Rarres2 Rbm10 Rbm39 Rcl1 RGD1564906 RGD1565157
RGD1565889 Rheb Rmi1 Rnls Rpl10 Rpl23 Rpl6 Rps6 Rraga Sar1b Scp2 Sdcbp Sdhb Sds Sec23b Sec63 Serp1 Serpina3c Serping1 Slc22a1 Slc27a2 Slc2a2 Slc38a2 Smad5 Smim14
Sparc Spcs3 Spp2 Srd5a1 Srsf11 Srsf5 Stard10 Stat2 Stat3 Stt3b SULT1C1 Sult1e1 Sult2a1 Swi5 Tarbp2 Tardbp Tfg Thada Tm4sf4 Tmed2 Tmed9 Tmem205 Tnks2 Tns1 Tprg1l
Tpt1 Tram1 Trap1 Trappc13 Trir Tsc22d1 Tsku Tspan12 Tst Tyrobp Uba2 Ube2b Ube2g2 Ube2v2 Ugdh Ugp2 Ung Upb1 Uqcrc2 Usp18 Usp38 Vdac2 Vegfa Vps29 Vtn
Wbp1l Wbp2 Wdr12 Wdr13 Xpo7 Xylb Yipf5 Yrdc Ythdf1 Zfand6 Zfp110 Zfp260 Zfp598

Down-regulated or lower (311):
Hsd3b7, Sub1, Ankrd13c, Akr1a1, Tmbim6, Faap24, Dapk1, Tmem256, Pmvk, Tmem14c, Glod5, Popdc2, Timm8a1, Hp, Rps20, Chpt1, Rdh7, Tmed10, Rhoa, Hsd17b10, Pnp, Pon2, Avpr1a, Agt, Uqcc2,
Apoa5, Rps17, Hmgb1, Ibsp, Enpp3, Rps19, Pgap6, Aadac, Tacr1, Mrpl53, Adtrp, Tbca, Gabarap, Cox7b, Arhgef19, Acadm, Npc2, Akr1d1, Nr1h4, Psph, Gclc, Acaa2, Smpdl3a, Csrp1, Bmal1,
Abcb6, Acadvl, Ndufs2, Ndufb11, Dusp7, Ndufa5, Churc1, Agpat2, Apoa1, Insig2, Proc, Tnf, Acat1, Dusp2, Perp, Csde1, Tmem134, Rmnd5a, Rps7-ps20, Esd, Mst1, Crem, Cyp2f4, LOC302085, Slc10a1,
Etfb, St3gal6, Nudt7, Adhfe1, Nop10, Scn4a, Erap1, Chst10, Osgin1, Plbd2, Vdac3, Mgmt, Pxmp4, Rbis, Akt1, Abtb2, Ing4, Banf1, Asgr2, Ugt2b15, Brk1, Ghdc, Mrps28, Depp1, Rpsa,
Ywhag, Rps15, Nptxr, Lamp2, Cd74, Fabp1, Stac3, Mrpl41, Icam1, Wfdc2, Cyp51, Hibadh, Ube2f, Stmn1, Phlda3, Masp2, Slc38a3, Ran, Mmp2, Os9, F10, Alas2, Nrep, Nqo1, Rps3a,
Cmbl, Eif3h, Lypla1, P4hb, Aadat, Prph, Mgat3, Tgoln2, Kcna2, Pxmp2, Atp5mc2, Psma1, Clta, Sigmar1, Atp5mf, Map2k5, Ldha, Abhd2, Creg1, Isca2, Hypk, Tmem53, Nlgn2, Phb2, Memo1,
RGD1309362, Calm3, LOC120101643, Copz1, Psmb10, Inhbe, Eef1b2, Arl6ip5, Baat, Prelid1, Ppp1r3c, Pklr, Atp6v0b, Comt, Nfib, C2, Fetub, Washc3, Cyp2a2, Id2, Psmb4, Pmpca, Hadh, Mvd, Cyp3a18,
Ddc, Sc5d, Atp5f1c, Pnrc1, Slc22a18, Hmga2, Tmem223, Clu, C1s, Capn15, Tmem135, Pfdn1, Puf60, Rps8, Gchfr, Gch1, Acsl3, Pdk2, Fcna, Slc25a3, Tubb4b, Hmgcs1, Cyp2c22, Atp5mc3, Clpx,
Tm9sf2, Itih4, Gnmt, Ethe1, Rps5, Ybx1, Sdhd, Rida, As3mt, Ctsf, Txndc12, Pabir1, Atp5f1a, Mpst, Mrps5, Psme2, Mrpl9, Rps10, Tuba1b, Sqor, Serpina10, Slc46a1, Ndufs6, Kmo, Tspan31,
Adora3, Atp5po, Amfr, Gc, Nomo1, Havcr1, Ephx2, Gk, Psmd2, Lrpap1, Ebp, Rpl35a, Ftcd, Ang, Uqcrh, Gjb1, Mapk6, Man1a1, Nme1, Psmb7, Gucy1b2, Psenen, Sdf4, Apoc1, Smpd1,
Asic3, RGD1561181, Ppp4r3a, Serpini2, Prodh2, Inmt, Acp2, Cdh1, Lipc, Rpl29, Hsd17b6, Cyp3a23-3a1, Pdcd6ip, Pigr, Mag, Rpl10a, Smagp, Mogs, Stmp1, Hadhb, Sephs2, Ldhal1, G6pc1, Psma2, Slc22a7,
Tmt1a, Serpind1, Rnase4, Cavin3, Park7, Aldh6a1, Napa, Vps51, Pah, Akap4, Mrps33, Ndufb8, Txn1, Dram2, Adra2b, Rpl32, C4bpa, C3, Gckr, Crot, Serpina3m, Ttc13, Slpi, Tmem176a, Bsg,
Cisd1, RT1-Da, Slc39a4, Amacr, Cnot8, Glul, Tmed7, Ninj1, Pecr, Sult1a1, Echs1
